Gene set: CPC006 MCF7 24H-sb 216763-10.0
Species: Homo sapiens
Database: Enrichr library LINCS L1000 Chem Pert
Set type: genes differentially expressed after treatment with a drug or compound
Resource: https://clue.io/

Up-regulated or higher (39):
- HDGFL3 (HDGF like 3)
- CREBL2 (cAMP responsive element binding protein like 2)
- CREB3L1 (cAMP responsive element binding protein 3 like 1)
- C2CD5 (C2 calcium dependent domain containing 5)
- KRT19P2 (keratin 19 pseudogene 2)
- CFAP68 (cilia and flagella associated protein 68)
- ITCH (itchy E3 ubiquitin protein ligase)
- ZZEF1 (zinc finger ZZ-type and EF-hand domain containing 1)
- RBPMS (RNA binding protein, mRNA processing factor)
- ARID5B (AT-rich interaction domain 5B)
- PLXNA1 (plexin A1)
- POP4 (POP4 ribonuclease P/MRP subunit)
- PAIP1 (poly(A) binding protein interacting protein 1)
- COPS6 (COP9 signalosome subunit 6)
- CHL1 (cell adhesion molecule L1 like)
- CRADD (CARD and death domain containing adaptor protein)
- BNIP3 (BCL2 interacting protein 3)
- BEND5 (BEN domain containing 5)
- SNCA (synuclein alpha)
- DUSP26 (dual specificity phosphatase 26)
- SERPINA6 (serpin family A member 6)
- CUL4B (cullin 4B)
- ERLIN1 (ER lipid raft associated 1)
- CCL19 (C-C motif chemokine ligand 19)
- CALM1 (calmodulin 1)
- ADH5 (alcohol dehydrogenase 5 (class III), chi polypeptide)
- PWP1 (PWP1 homolog, endonuclein)
- USP22 (ubiquitin specific peptidase 22)
- TMEM106C (transmembrane protein 106C)
- CROCC (ciliary rootlet coiled-coil, rootletin)
- MMP1 (matrix metallopeptidase 1)
- AKR1C3 (aldo-keto reductase family 1 member C3)
- JPT2 (Jupiter microtubule associated homolog 2)
- CD86 (CD86 molecule)
- SYK (spleen associated tyrosine kinase)
- PPP2R3C (protein phosphatase 2 regulatory subunit B''gamma)
- DMD (dystrophin)
- PLEKHH3 (pleckstrin homology, MyTH4 and FERM domain containing H3)
- ZSCAN12 (zinc finger and SCAN domain containing 12)

Down-regulated or lower (46):
PRR14 COA1 ESR1 PAGR1 ARL6IP4 TRIM13 CLPX DECR1 ERG28 TCERG1 SMNDC1 CPA2 IFRD1 CDKL3 AHCYL2 KIFBP CCKBR KRT10 SEC23A COL4A3 MRM1 KDM4A ATIC BIRC2 CHD7
COX7C DUSP14 MFNG CAPN9 MEST BABAM2 EI24 BBIP1 ASB8 LGI2 STMN1 BCAR3 HK1 ATP6V0A1 ACSBG1 CHRDL1 ATXN10 NAV2 P2RY13 CEP72 CCND2
